(R)-Verapamil (hydrochloride)_NCI-H23
Homo sapiens, Harmonizome dataset Tahoe Therapeutics Tahoe 100M Perturbation Atlas

(R)-Verapamil (hydrochloride) perturbation in NCI-H23 cell line (Tahoe Therapeutics)

Set type: drug perturbation
Association: gene-drug perturbation associations by differential expression of gene following drug perturbation
Measurement: gene expression by RNA-seq

Increased expression (100):
- ITPR2 (inositol 1,4,5-trisphosphate receptor type 2)
- ERRFI1 (ERBB receptor feedback inhibitor 1)
- AKAP12 (A-kinase anchoring protein 12)
- MCL1 (MCL1 apoptosis regulator, BCL2 family member)
- IMMP2L (inner mitochondrial membrane peptidase subunit 2)
- PDE4D (phosphodiesterase 4D)
- GRAMD1B (GRAM domain containing 1B)
- THSD4 (thrombospondin type 1 domain containing 4)
- DOCK5 (dedicator of cytokinesis 5)
- YBX3 (Y-box binding protein 3)
- KPNA4 (karyopherin subunit alpha 4)
- VCL (vinculin)
- RIMS2 (regulating synaptic membrane exocytosis 2)
- PDE10A (phosphodiesterase 10A)
- EIF4G3 (eukaryotic translation initiation factor 4 gamma 3)
- GBE1 (1,4-alpha-glucan branching enzyme 1)
- HERC4 (HECT and RLD domain containing E3 ubiquitin protein ligase 4)
- ELL2 (elongation factor for RNA polymerase II 2)
- ITGB1 (integrin subunit beta 1)
- OSMR (oncostatin M receptor)
- PDLIM5 (PDZ and LIM domain 5)
- WWOX (WW domain containing oxidoreductase)
- SEMA3C (semaphorin 3C)
- INTS6 (integrator complex subunit 6)
- EXT1 (exostosin glycosyltransferase 1)
- ZSWIM6 (zinc finger SWIM-type containing 6)
- PRH1 (proline rich protein HaeIII subfamily 1)
- MDGA2 (MAM domain containing glycosylphosphatidylinositol anchor 2)
- AFF3 (ALF transcription elongation factor 3)
- CSGALNACT1 (chondroitin sulfate N-acetylgalactosaminyltransferase 1)
- EGR1 (early growth response 1)
- RAD51B (RAD51 paralog B)
- ACTN1 (actinin alpha 1)
- HIVEP2 (HIVEP zinc finger 2)
- NR4A3 (nuclear receptor subfamily 4 group A member 3)
- WNT2B (Wnt family member 2B)
- CALD1 (caldesmon 1)
- HOMER1 (homer scaffold protein 1)
- AEBP2 (AE binding protein 2)
- TANC2 (tetratricopeptide repeat, ankyrin repeat and coiled-coil containing 2)
- AGAP1 (ArfGAP with GTPase domain, ankyrin repeat and PH domain 1)
- SHC1 (SHC adaptor protein 1)
- ERC1 (ELKS/RAB6-interacting/CAST family member 1)
- UBAP2L (ubiquitin associated protein 2 like)
- FNDC3B (fibronectin type III domain containing 3B)
- NABP1 (nucleic acid binding protein 1)
- POTEF (POTE ankyrin domain family member F)
- TFPI (tissue factor pathway inhibitor)
- HMGA2 (high mobility group AT-hook 2)
- PITPNC1 (phosphatidylinositol transfer protein cytoplasmic 1)
- IFI6 (interferon alpha inducible protein 6)
- SVIL (supervillin)
- ITGA2 (integrin subunit alpha 2)
- SMURF2 (SMAD specific E3 ubiquitin protein ligase 2)
- SYNE2 (spectrin repeat containing nuclear envelope protein 2)
- PRELID2 (PRELI domain containing 2)
- PRKCE (protein kinase C epsilon)
- PMEPA1 (prostate transmembrane protein, androgen induced 1)
- CMIP (c-Maf inducing protein)
- ACTR3 (actin related protein 3)
- ATP11A (ATPase phospholipid transporting 11A)
- RABGAP1L (RAB GTPase activating protein 1 like)
- ATP1B3 (ATPase Na+/K+ transporting subunit beta 3)
- MTHFD1L (methylenetetrahydrofolate dehydrogenase (NADP+ dependent) 1 like)
- EXOC4 (exocyst complex component 4)
- DOCK1 (dedicator of cytokinesis 1)
- EPC2 (enhancer of polycomb 2)
- ATXN1 (ataxin 1)
- R3HDM2 (R3H domain containing 2)
- BRD2 (bromodomain containing 2)
- WWTR1 (WW domain containing transcription regulator 1)
- HMOX1 (heme oxygenase 1)
- STAT3 (signal transducer and activator of transcription 3)
- YAP1 (Yes1 associated transcriptional regulator)
- FUS (FUS DNA/RNA binding protein)
- RNF213 (ring finger protein 213)
- STC1 (stanniocalcin 1)
- LOC102724023 (glutamine amidotransferase class 1 domain containing 3B)
- SNAP25 (synaptosome associated protein 25)
- BNC2 (basonuclin zinc finger protein 2)
- PPP6R3 (protein phosphatase 6 regulatory subunit 3)
- FMNL2 (formin like 2)
- SLC4A7 (solute carrier family 4 member 7)
- DNAH14 (dynein axonemal heavy chain 14)
- SPIDR (scaffold protein involved in DNA repair)
- DCBLD2 (discoidin, CUB and LCCL domain containing 2)
- SFPQ (splicing factor proline and glutamine rich)
- NLGN1 (neuroligin 1)
- DDAH1 (dimethylarginine dimethylaminohydrolase 1)
- NR4A2 (nuclear receptor subfamily 4 group A member 2)
- EIF2AK2 (eukaryotic translation initiation factor 2 alpha kinase 2)
- LOXL2 (lysyl oxidase like 2)
- KMT2D (lysine methyltransferase 2D)
- BICD1 (BICD cargo adaptor 1)
- CUX1 (cut like homeobox 1)
- SETX (senataxin)
- DST (dystonin)
- RAB7A (RAB7A, member RAS oncogene family)
- NT5E (5'-nucleotidase ecto)
- TRAPPC9 (trafficking protein particle complex subunit 9)

Decreased expression (100):
GAPDH HSPA5 HSP90B1 TMSB10 PABPC1 VIM TFPI2 PTMA RPLP0 RPL12 TXNRD1 OGA RPS21 RPL37 XPO1 PHIP CSDE1 KDM3A BBX EEF2 NAP1L1 PGK1 TPI1 RPL26 RPLP1
RTN4 RPL35A RPL19 GOLGA4 MYL12B POLR2A CALM2 PFN1 AHNAK CCT4 RPS8 RPL23 KMT2A KDM2A H1-0 ZFR RPL34 CANX RPS27 NPM1 UBE2H RPL8 NUFIP2 TOP2A RPS19
LOC112694756 EIF1 RPL32 SINHCAF TMEM165 PREPL PDIA4 RB1CC1 PPP2R5E S100A6 TFDP2 RPS27A LDHB RPS6 UBC ACTR2 WASF2 LMAN1 ZNF292 CAPZA1 RPL11 WSB1 SLC25A36 WDR45B KPNB1
ANKRD12 HMGA1 RSF1 NUCKS1 FTL ATP5F1B BSG ARID2 GARS1 RPS24 MIS18BP1 RICTOR ZMYND8 RPL35 GNAS YWHAZ EIF4A1 CAVIN1 RAD21 RPS15 PTGES3 RPL4 MAP3K2 NPEPPS BRWD3
